Experiment: ESR2 KO MOUSE GSE9371 CREEDSID GENE 2431 DOWN
Species: Mus musculus (genes given as human orthologs)
Database: ChEA3 benchmark signatures
Content: genes that go down after a single transcription factor is knocked out, knocked down or overexpressed (GEO study)

Genes (297):
SCN7A, MLIP, BACH2, SLC25A34, CTSE, RFTN1, RHOU, COX6A2, PDPN, ZNF496, NFIL3, ZDHHC23, VGLL3, GPRC5A, SEC23IP, GADD45G, ITGB8, KRT10, SLC45A3, SARS2, KLF4, LYVE1, RBP7, TUBA4A, PLEKHA8,
CCL11, AKAP12, S100B, KRT7, FIZ1, GRAMD4, PENK, TWIST2, BMAL1, SRL, NDUFAF6, ARAP1, RNF128, C4B, ACTA1, JUNB, RBM15, MIMS1, LAMC3, RNU7-1, GPR137, SAP30, HAND2, PLCXD3, ITM2A,
SLC10A6, SPRY1, TESK1, UNC93B1, PPP2R3A, ACSM3, MINK1, EDC3, TYROBP, BTG2, AGTR1, RETREG1, EMILIN2, KCP, TRIM32, DZANK1, TUSC2, CSRP3, SPACA4, CDKN2B, MYOM2, ASNS, ENDOU, PHLDA1, GMPR,
HSPH1, GTF2H2, CCN1, DNM3OS, DCUN1D3, BASP1, CSF1R, AHSA2P, MPEG1, C1QA, TNNC1, ALOX5AP, HOPX, PARP16, ANKRD50, ACTC1, IGFBP4, GPM6A, TAF5, MAP1A, NUBPL, PRRG3, CLEC10A, TMEM170B, PPARA,
KCNB1, ACVR2A, NPAS2, MRC1, SNAPC1, PHRF1, ROBO4, ADPRHL1, MYBPC3, BICC1, NAA16, EPYC, CC2D1A, FAM20A, PRDM15, FBLN7, CEBPZOS, NIPSNAP1, SMPX, FXYD5, LY96, COLEC11, BCL3, PRXL2B, PGM3,
MYL7, CPXM2, DCHS1, MYZAP, CKM, CBFB, SLC47A1, BIVM, FAM124A, RRP36, PPM1K, CKMT2, GNPDA1, BACE2, ITGB1BP2, FHOD3, UNC45B, ZMYM1, NR4A2, MB, EMC9, XIRP1, ICAM1, TPD52L1, NDUFAF5,
TNNI3, FFAR4, ADAMTS15, HBEGF, KDR, CDH11, PDK4, HSPA1B, OCEL1, CNTN6, BCKDHB, THBD, ASB11, EFEMP1, AGO2, UBIAD1, DDIT4, RAD9A, FBF1, BMPER, ALDH16A1, ATF3, HSPA1A, MYO1D, PLN,
CALML4, SNED1, MRPS33, TRIM63, RAB4A, TECRL, MNDA, ENO3, DAPK1, RNF152, GPRASP2, LMO7, LRP6, MEX3B, PPP1R14C, FBP1, TUBA8, NPPB, NOCT, CMYA5, CASC3, FAM174B, SHISA3, MN1, FHL2,
PRR13, PPP1R3D, CHKA, SMUG1, REEP6, PIGF, LANCL3, ACTN2, LMOD2, NAF1, GRK5, C1QC, FYN, RASL11A, DNAJB1, EREG, CDC42EP2, NOXO1, CASQ2, ANKRD1, FOS, DPEP1, CD163, KLF2, CORIN,
SNTG2, MYO5C, ERRFI1, CMTM3, PTGDS, LEO1, ADAMTSL2, SSH2, MYLK3, DHRS7C, GNE, ADTRP, ME3, POLR1HASP, TXLNB, IGFBP3, GEM, GPC2, NAP1L5, CLOCK, SORCS2, ENC1, MYL2, PGAM2, DIO2,
MTERF2, ORMDL2, TTN, MFSD2A, MYL3, ARHGEF3, NPPA, VEGFC, CD99, STARD10, BEX1, DTX4, SLC40A1, TMEM18, YIPF7, MYH6, HOMER1, GOT1, PPP1R1A, RPL3L, HSPA8, TMEM204, MED21, MYRF, MEX3D,
HRC, STK10, CDH2, PPARGC1A, NR4A1, PKP2, TNNT2, SNORD47, UBTD2, ADI1, POPDC2, ABLIM3, OBSCN, CRYBG3, PON1, ZBED6, IRF2, CERK, LAMA2, CHST14, RASSF6, RASL11B
